CPC020 HA1E 6H-BRD-A25088322-10.0
Homo sapiens, Enrichr library LINCS L1000 Chem Pert

Set type: genes differentially expressed after treatment with a drug or compound
Resource: https://clue.io/

Up-regulated or higher (48):
ACTL7A ADAM10 ADAM23 ADCY2 ADD3 ADH5 AHCYL2 ALPG ALPK3 ANK2 ASRGL1 ATP9A AURKA C5 CD40 CD44 CENPC CEP104 CLDN7 CYP2J2 DDX19A DENND3 DENR DICER1 DNAJB5
DPF2 EML3 FGFR3 FOXM1 FZD2 HEBP2 HLA-DRA HSP90B1 HSPH1 IGHM KNL1 MACF1 MELK NREP PAH PEG3 POLD4 PRB1 PTK2B TFDP1 ZNF586 ZNF821 ZNF83

Down-regulated or lower (34):
- APOA1 (apolipoprotein A1)
- NRXN2 (neurexin 2)
- KCNN2 (potassium calcium-activated channel subfamily N member 2)
- PLEKHH3 (pleckstrin homology, MyTH4 and FERM domain containing H3)
- C11orf71 (chromosome 11 open reading frame 71)
- ABCC6 (ATP binding cassette subfamily C member 6)
- DYRK2 (dual specificity tyrosine phosphorylation regulated kinase 2)
- PSMD9 (proteasome 26S subunit, non-ATPase 9)
- ADGRL4 (adhesion G protein-coupled receptor L4)
- ARID5B (AT-rich interaction domain 5B)
- ELOC (elongin C)
- GGT1 (gamma-glutamyltransferase 1)
- AASS (aminoadipate-semialdehyde synthase)
- ACOX1 (acyl-CoA oxidase 1)
- ATXN2L (ataxin 2 like)
- KIF18B (kinesin family member 18B)
- PRCP (prolylcarboxypeptidase)
- DCAF11 (DDB1 and CUL4 associated factor 11)
- CHRNG (cholinergic receptor nicotinic gamma subunit)
- MBD3 (methyl-CpG binding domain protein 3)
- GORASP2 (golgi reassembly stacking protein 2)
- NPRL3 (NPR3 like, GATOR1 complex subunit)
- APOBR (apolipoprotein B receptor)
- PLEKHJ1 (pleckstrin homology domain containing J1)
- ADRA2B (adrenoceptor alpha 2B)
- CCDC59 (coiled-coil domain containing 59)
- APOOL (apolipoprotein O like)
- DAG1 (dystroglycan 1)
- CALM1 (calmodulin 1)
- KDM3A (lysine demethylase 3A)
- APEH (acylaminoacyl-peptide hydrolase)
- NOVA1 (NOVA alternative splicing regulator 1)
- NEU2 (neuraminidase 2)
- KIR3DL1 (killer cell immunoglobulin like receptor, three Ig domains and long cytoplasmic tail 1)
